Organism: Homo sapiens
Source: Enrichr library LINCS L1000 Chem Pert
Set type: genes differentially expressed after treatment with a drug or compound
Resource: https://clue.io/

Up-regulated or higher (167):
VPS13C, SPG11, GGA1, RSL1D1, BCL3, GNLY, SCYL3, HSPBAP1, HDAC6, ALG13, CSNK2A2, CAPN3, N4BP2L2, CXADR, BRD2, NT5E, LOC100499177, SQSTM1, IMPDH2, NMRK1, CLK4, ATF4, AKAP17A, SERPINI1, GSAP,
BAG1, HNRNPD, LOC399491, CAST, OGT, LGR5, CCL20, PDE4DIP, QARS, TAF1D, CDKN2A, SOD2, PIGG, KLF5, NSUN5P1, CXCL2, GOLGA8A, SPG7, DUSP4, PKD1P1, SRSF7, OFD1, PARP8, TARBP1, GSDMB,
DBT, CCNB1IP1, EIF4B, SETD6, SH3YL1, RBM5, AHNAK2, RABGGTB, NEAT1, MXI1, IGBP1, HDAC9, ISG20, RELB, GFUS, CBLB, CARS1, PMS1, SLC35E2B, MET, SEMA3C, TMC5, LETMD1, NPC1, NSUN5P2,
DSP, ZDHHC11, CEACAM6, PRKRIP1, SAT1, GATAD1, FAM149B1, PILRB, TENT5A, CHI3L1, PGGHG, CXCL8, VWA8, CAPRIN2, CDK5RAP3, RPL28, SLC6A15, MSLN, SLC2A6, GOLGA4, UTP14A, CCN5, LGALS3, ZNF451, EEF1D,
CYP1B1, ENOSF1, DCLK1, ZSWIM8, AKAP8, PARP6, KHDC4, NBPF10, GOLGA8B, HNRNPDL, VCPKMT, ITPR3, STX1A, ANKRD28, CDH3, TSC22D3, NOP53, ASS1, KLF6, LAMB3, DNAJB2, ERP29, SYBU, MZF1, CCNL2,
CD55, IGHMBP2, SNHG32, SLC38A10, AGR2, TMEM260, EIF4A2, NSUN5, KYNU, UBR2, HOOK2, TPP1, DPP4, GUSBP3, CHD1L, RBKS, CTSA, ARFIP2, MLPH, DDIT3, CROCCP2, LOC100272216, BACE2, NUPR1, NPRL2,
OSBPL1A, TMEM63A, IFRD1, TDRD7, PPL, H2AC6, RORA, DMTF1, FLG, GOLGA8H, NPIPA1, RSRP1, PSPC1, NPIPB3, NGLY1, PLN, ARHGEF2

Down-regulated or lower (162):
SNRPG, COL1A2, SERPINA3, NDN, CCNB1, CA2, LAPTM5, GLIPR1, TMSB15A, FABP5, GINS1, ADAM9, CD24, CCND1, DLC1, CENPF, GTSE1, CDC20, NID1, MT1F, ALB, AURKA, LMNB1, ASF1B, NR2F2,
MCUB, MYBL2, COL5A1, CETN2, MKI67, TIAM1, IFI16, SERPINA5, CDC25A, ADA2, BIRC5, FXYD5, KIF20A, NCAPG, CDK1, TTK, FEN1, ARHGDIB, BUB1, KIF11, TUBB, AURKB, SUV39H1, PFN2, NES,
OSBPL8, DEFB1, SUB1, DTL, ACTN1, PLOD2, KCTD12, OLFML3, TMEM176A, MT1E, HMGB2, CDKN3, KIF18B, LSM1, GAL, ASPM, MOB1A, PHACTR2, OIP5, ANP32E, SEPHS1, H2AX, SNX10, UBE2S, ATP6V1D,
EIF4E, LMO2, KIF14, EPB41L3, SAP30, NUSAP1, ANXA1, TOP2A, TCF4, MCM10, STMN1, PCLAF, NEK2, DUOX2, CENPN, ZWINT, SPC25, TMPO, LMNB2, GSTA1, MLLT11, SELENOT, NTS, ECI2, BASP1,
CDC42, CARHSP1, PXMP2, CCND2, CENPA, CCNA2, THBS1, TK1, LBR, NAT1, NMU, TAX1BP3, VBP1, NDUFC1, ELAVL1, IGFBP2, ECT2, RBP1, ASF1A, MT1H, TMEM176B, MMP2, TPX2, CENPE, NME4,
SPARC, VRK1, WNT5A, MARCKS, FAM171A1, MELK, DLGAP5, RRM2, SGK1, ID3, SKP2, ANPEP, ATAD2, CENPU, AKR1C3, CKB, HSPA14, EID1, PLAT, PCK1, RCAN1, MSX1, CDCA3, ELK3, GINS2,
FSTL1, PCNA, NCAPH, PBK, PFKFB3, IGFBP5, UBE2C, TYMS, FABP1, MAD2L1, ALDOC, SHCBP1

Set: LJP005 A375 24H-torin-2-10
